# GSE174498,GSE174500 3 V 4 ASPARAGINASE HUMAN

Organism: Homo sapiens
Source: Enrichr library RummaGEO DrugPerturbations 2025
Set type: genes differentially expressed after treatment with a drug or compound
Resource: https://rummageo.com/

Up-regulated or higher (343):
AARS1, ABCF2, ACSM4, ADAMTS14, ADGRG5, AIRIM, AK8, AKIRIN1, ALDH1A3, ALKBH8, AMMECR1L, ANGEL2, ANKRD11, AP4B1, APOLD1, ARHGAP25, ARL16, ARMC9, ASCL5, ATAD3B, ATP10D, B3GLCT, B4GALT7, BBC3, BBS12,
BCDIN3D, BRAT1, BRPF3, C1orf74, C4A, C5orf34, CACUL1, CAPN13, CAPSL, CARS1, CCDC77, CCNT1, CCR6, CDC27, CDC37L1, CDK17, CEACAM21, CEBPG, CELF1, CELF6, CFAP73, CGNL1, CHAC1, CIAO3, CILK1,
CLDN6, CLIC4, CLK4, COLEC11, COLGALT2, COQ10A, COXFA4L2, CPLANE2, CPSF7, CPXM2, CREB1, CREBZF, CTBP2, CTTNBP2NL, CTU2, CYP27A1, DBT, DDI2, DDIT3, DDX49, DEPDC5, DHX34, DHX37, DMGDH, DNAJA3,
DNAJC11, DND1, DNLZ, DNMT3L, DPF2, E2F3, E2F4, EDEM1, EGF, EIF1, EIF4EBP1, ENC1, ENHO, EPHX1, ERMAP, ESRRA, ETV3, EWSR1, EZH2, FAIM, FAM107B, FAM167A, FANCE, FBXO38, FDX1,
FERMT3, FGF21, FKRP, FKTN, FMNL3, FOXD4, FOXD4L1, FUT1, FXR2, GARS1, GEN1, GPC6, GPHRB, GRAP, GRB10, GREM2, GRPEL2, GTF2H1, GTPBP3, GUCY1B1, GUCY2F, H2BC14, HEATR1, HECTD1, HECTD2,
HEXIM2, HINFP, HMGXB3, HSPA9, IFRD1, IFT54, IL17RB, INHBC, IPO13, IRAK1, IRF2BP2, JDP2, KANSL1L, KAZALD1, KCTD21, KDM4A, KDM6B, KIAA0753, KIFBP, KLHL2, KMT5B, KRCC1, LAMB4, LARP4, LIN37,
LIN7A, LMO4, LMOD1, LRIG2, LRRC56, MARS1, MED13, MEF2A, MRM1, MRNIP, MRRF, MSANTD2, MTERF3, MTHFD1L, MTHFD2, MYO5B, NAA25, NARS1, NAT9, NEK8, NEURL4, NFRKB, NFX1, NHLRC2, NLRP1,
NOC3L, NOG, NOL10, NOL9, NOP2, NPAS2, NPIPB6, NRAS, NSD1, NSUN4, NUMA1, NVL, OR2B6, OSGEP, PAN3, PARS2, PBLD, PCBD2, PCK2, PCYT1A, PDCD11, PDCD1LG2, PERCC1, PHACTR1, PHF20L1,
PHF23, PIERCE2, PLEKHH3, POLG2, POLR1B, POLR3B, POLR3D, POLRMT, PPFIA1, PPP1R12C, PSPH, PUM3, PURA, PYDC1, QRSL1, RAB3GAP1, RAD52, RC3H2, REP15, RGMB, RIC1, RNF111, RNF34, RNF41, RNFT1,
RPP40, RPS6KA1, RRP12, RRP1B, RRP8, RSRC2, RTKN, RXRB, S100A2, SARS1, SERTAD3, SESN2, SETD4, SETD7, SETDB1, SFMBT2, SH2B3, SHISA4, SHLD1, SHMT2, SIGLEC9, SIN3B, SIRT1, SKIL, SLC1A5,
SLC30A1, SLC35A5, SLC35B3, SLC3A2, SLC43A1, SLC4A5, SLC7A1, SLC7A11, SLC7A5, SLF2, SMC6, SNX18, SP6, SPECC1L, SPOP, SPPL2A, SPRY3, SRGAP2B, SSH2, STK40, STRN3, SUCNR1, TAF1, TAF1A, TAF2,
TAF7L, TARS1, TBC1D24, TBC1D8, TCF25, THAP2, THAP3, TICAM1, TIMM44, TIPE2, TJAP1, TMEM217, TMEM220, TMEM268, TMEM41B, TMEM43, TMIE, TMTC3, TOB2, TRIM2, TRIM27, TRIP11, TRPM7, TSPEAR, TUBE1,
UBP1, USP48, UTP20, UTP6, VEGFA, VPS18, VRK2, WDFY1, WDR4, WDR75, XPOT, YARS1, ZBED8, ZBTB40, ZBTB48, ZFP62, ZKSCAN3, ZMYM4, ZNF2, ZNF311, ZNF319, ZNF322, ZNF333, ZNF343, ZNF346,
ZNF354A, ZNF41, ZNF425, ZNF436, ZNF48, ZNF490, ZNF500, ZNF560, ZNF572, ZNF579, ZNF606, ZNF616, ZNF623, ZNF674, ZNF691, ZSCAN20, ZSCAN29, ZYX

Down-regulated or lower (1149):
DTD1, PPARA, GYG2, SURF4, LCK, OR4F21, LIPM, ASGR1, CNOT6, CR2, GPR68, CXXC4, HENMT1, THEM5, RBBP6, SAYSD1, ST18, USP5, NBPF26, CD247, ZIM3, GFRA4, ATP8B1, PLEKHG4, ISG15,
MSTN, KCNK16, DENND1C, OSTF1, OTULINL, TENM1, LYPD3, RCCD1, CADPS2, NALF2, ADA2, DIDO1, LPAR6, ILDR2, NOTUM, KRT79, ECHDC2, MTFP1, TP53I13, TCEA3, PEX5L, CPVL, CCR9, CAMSAP3, ZNF562,
REC8, TRAM2, SLC25A44, TMIGD2, FLNC, CRYGN, SPACA9, SLC22A17, PARP10, CD2, ZDBF2, BEND3, MZB1, CYP4F2, OGFR, RTP5, FBXL7, ARAP1, MAD2L1, LACTB, RAB3D, FSD1, CCDC167, FOXB1, MRPL57,
ABCG1, SASH3, TSPYL2, PFKP, BOLL, EMB, ACSS1, MSMO1, CABIN1, ANXA1, TMEM44, DYNLRB1, RAMP2, SERAC1, CTSW, DUSP18, ABTB3, CDHR1, GK5, MGLL, SPSB4, PAX6, CD27, FDPS, PHKA2,
IL16, AP1M1, CHRNA3, FAM184A, OCIAD2, ZNF792, GNG2, NBAS, LRRC10B, RBM33, PHF7, ACO1, PDK3, RHOU, IL2RG, EEIG1, KIAA1958, DICER1, ARSA, SLA2, MAPRE2, C12orf75, LGALS3, IL7, MAP6D1,
TRAF3, DHCR24, DDC, ARL17B, IL10RB, PNMA8B, OSBP2, SRSF5, ZDHHC21, DDB2, DAPK1, SGO2, SPINT2, PPP1R1C, SELPLG, ACOT8, FA2H, FAHD2A, PLEKHA4, CD5, PCDHB2, ZP4, DENND11, RELL1, CIBAR1,
CYSTM1, STK32C, ITM2A, PCDHGB1, PRDM16, REG4, MAP3K9, BCL2L1, KRT1, CXADR, PCDHGA4, FADS2, GAL3ST3, TIMP2, ZNF578, CTNNBL1, KCNIP3, TASP1, PXYLP1, BMPR1A, SPAG4, RFLNB, CORO2A, ONECUT2, ASPG,
POMGNT2, SRMS, OCEL1, TLR9, GXYLT2, PDCD1, CD4, NKX3-1, NXF3, SPRY1, RAB11FIP1, COL8A2, WDR54, SIX6, CD6, FBXO33, EMID1, HPDL, TMDD1, MYO1A, ECRG4, KIAA0408, ST6GALNAC1, RXFP4, PKP1,
NANP, LRRN1, FCGBP, ZNF808, SLAMF6, NEK11, ZBTB22, FNBP1, CA8, CPEB1, TRAT1, MYH10, AKR1E2, SOSTDC1, USP32, IDH3A, ZSCAN25, TMEM72, COASY, FAM117B, CRPPA, TENT5C, CCRL2, GSK3B, PTRH1,
C17orf113, PGAM4, RHEX, SNX10, HNRNPUL2, RAB37, SLC2A1, SKAP1, NR5A1, IFI16, CLEC16A, NUP62CL, CREB3L3, SNX21, VSIG4, SPOCK2, CHST13, GRK3, PLCD1, SEMA4A, P4HTM, ADGRG3, SACK1F, RORA, ZC2HC1A,
TINAGL1, NDRG3, IRGM, RBM15, KCNH2, C2CD4C, LOC102724023, SACK1H, LAG3, RGPD2, KCNAB2, LHFPL1, CPNE4, MAFB, SCGB3A1, CCR5, GALNT6, WDR17, EPHX2, GNAI2, HPS3, IFITM1, CNRIP1, MAPK11, TLX2,
CD84, PHKA1, RELL2, PDE10A, PURB, MST1R, SIGIRR, KRT8, PYHIN1, MSL3B, EXPH5, PML, ARMCX2, F8A3, FAAH2, SLC6A6, FGFR3, CPNE1, EXOC4, RASA2, IDI1, STARD5, LDLR, ZNF521, GRAP2,
AKAP5, NEXMIF, MYCN, EVL, FDFT1, SIGLEC10, SMPD3, PDE5A, TSPYL1, CFTR, ADA, PURG, BCL9, OPLAH, CTSV, PIR, NSG1, GZMM, PCIF1, SELENOP, TSPAN11, CNBD2, NR4A3, SLC26A6, OCLN,
STAT5A, TESPA1, COL6A2, VPS13C, HEMGN, SLC6A20, HCST, ETS1, LRBA, IFT25, KCNK1, GAS7, PIP4K2C, VPS45, FGF11, PGBD5, PRORP, HMGCS1, CD200R1L, RNF167, PET117, SLC16A10, PIGZ, STAM, SEZ6L2,
AKT1, STX16, RORC, GNB3, P3R3URF-PIK3R3, TRIQK, ABCC5, ICOS, AHCYL2, VWDE, NOTCH1, RD3L, TRIP13, NXPE3, ALCAM, TCEAL9, ARMCX1, SCLY, TMEM59, AJM1, SLX1B, XRRA1, CDK5, KCNA3, PWWP3A,
CKS1B, SLCO3A1, SERINC2, GIMAP1, SMAD6, DLEU7, JAM3, CDK5RAP3, DAAM2, PINLYP, GXYLT1, TNNT3, ITGAE, TSKS, MAPK3, CD2AP, IGSF9B, TES, NPM2, CHRNB1, STS, PPP1R9B, SLPI, SCAI, HIVEP1,
ALDH1A2, TDRD12, GIMAP1-GIMAP5, FABP6, NCKIPSD, SPC24, MXD1, ARFGAP1, TSLP, SLC22A31, ANKMY2, VCAN, ZFPM2, CORO1B, GPR87, PSD4, CAVIN1, ANGPT1, MAP3K6, HS3ST4, ACAD8, SELENOW, OGDHL, PPM1M, TPM4,
CLIP4, MKNK2, C2orf15, ACTR1B, PIEZO1, YIF1B, PRSS3, FRZB, NRROS, GMNN, CCR8, PTGDR, HSPA4L, CELSR3, S1PR5, BHLHE23, NAP1L3, LIME1, MTCL3, GOLGA8O, DDX5, ZNF239, DBNDD2, D2HGDH, VAMP8,
CD226, TNIP1, CTSH, LRP11, TMEM187, ATCAY, HP1BP3, ILK, SLC37A4, PAGE5, AIF1, CRY1, TMEM184A, MRGPRD, CASTOR1, CFP, CD47, CAMKMT, UBA6, SFTPA2, RBM12, DHCR7, BICDL1, VSIR, SH3D19,
SCN9A, YJU2, CHI3L2, F13A1, MUC5B, TMEM26, P2RY1, ATP6V0A1, EPB41L4B, RAP1GDS1, AADAT, NPTX2, ADAM21, FBXO17, HDAC4, SACK1D, TRAM1L1, TRIM47, DIS3L2, APOL1, ARLN, SLCO4C1, UROC1, SLC29A4, ARL5C,
BNIP3, C10orf105, HMGCR, CA9, PLCL1, GPR162, GPC3, GALK2, PITRM1, TSPYL4, STXBP5, ACOT4, NAPRT, IL17RA, GLB1L2, BIRC3, SIVA1, VPS16, GNAQ, TFDP2, CCDC15, SIGLEC12, TNFSF10, NUCB2, PIGA,
APLNR, CRYZ, CMTR1, PARD6A, CD1B, OSBPL2, SLC40A1, TMEM170B, HKDC1, TFRC, PHF20, NUDT8, AURKAIP1, BCL7A, PLAC1, RDM1, BEX2, NDN, MNX1, ANKEF1, TUBGCP4, SH2D7, RALGAPA2, SAMD9, GP5,
TOX4, ERO1A, TRIM59, NCAPG2, TARP, TTK, EPS8L1, NCR3, GLB1, GNPTAB, CUL9, PRKCQ, GUCY2D, DPAGT1, RGS18, MUC12, AARD, SPOCD1, CPA5, CDC25B, ELP4, LGALS4, B4GALNT4, ELOVL4, TSPAN4,
ARHGAP15, ODAD2, KYAT1, PSMA8, ZGPAT, OTOF, TMEM74, ZG16B, UAP1L1, RNF26, MYT1L, DPY19L2, RCBTB2, GNPDA1, KBTBD12, ACSS2, DDX60L, HES4, HDAC6, HSF5, PBX2, ACP4, TLCD4, ARHGAP4, FIGNL1,
IL15, LGMN, SAC3D1, NHERF1, TMTC2, MFAP4, BRWD3, RBM14-RBM4, C19orf38, CDK2AP2, CCDC180, KLC1, MAB21L1, CELA1, TCAF2, NKX3-2, BICC1, SEC14L2, LSP1, KHDC1, ZNF354C, SHQ1, MOV10, AKR1C3, SIGLEC6,
CDCA4, CROCC, SFI1, GDF10, MCHR1, LGALS8, HMBOX1, GTF3C5, HSP90AA1, FBLN2, NGLY1, MORC4, FANCI, PTGR2, RGCC, EXOC2, PHKG2, XCL1, STK16, UBA1, LXN, TAL1, LRCH4, PTPN3, ZNF443,
DNMT3B, PLCH1, ZBTB20, RNF168, DHX58, ZNF205, RIPK3, RESF1, NOTCH2NLB, CCDC136, C2orf68, SHROOM1, DDX28, PTGDR2, RTL8C, TMC8, TAFA2, EPS8L2, SOAT2, GCDH, KCNN4, IGSF1, KRT2, GRHL1, LRRC36,
RGPD3, EIF5A2, BMX, KIR3DL2, CD200R1, MBOAT7, SLC5A3, POF1B, GUK1, RND2, USP44, FAH, NT5M, PFKFB4, MOCS1, SMIM44, SDR42E1, PITPNM1, LRRC20, CARD11, CAPZB, SCAPER, ITPR2, SLC4A8, KIRREL2,
SLC31A2, GIMAP5, ATXN1L, SH2D3A, DLK2, FAM3A, DGKA, CANT1, ABCA7, PON1, FUT4, QNG1, HCRT, OR2L3, GPRASP1, TMEM107, CACNA1F, DAZAP2, DHPS, RPN2, TMED8, INSIG1, SLC12A4, SCN2A, ARMC5,
KCNK17, LIG4, SLC25A1, CD1D, GPA33, PPME1, ASRGL1, RNASE6, MLLT3, CCDC61, POLGARF, ITK, MVB12B, CD1C, WNT10A, ITGA4, EML2, TMEM132E, FAM174C, ADAM22, RAB27A, HS6ST1, RHBDL3, CD300A, ANGPTL6,
SCRN2, ATP8B3, ITGB2, DOK2, MAPKAPK3, PAX9, CCND3, SMARCA1, DCUN1D1, FNDC10, ANKRD35, TSPAN7, TECPR1, FLII, GOLGA8K, ENO2, SLC1A7, PITX2, SMIM24, PUDP, GLIPR1L1, TNFSF13B, PPM1E, IFNAR2, SLC32A1,
SEPSECS, ADNP2, PTGES3L, ESRP2, KDM4B, SORL1, TLE3, DPYSL2, PRNP, CORIN, RGPD1, GOLGA8N, ZNF101, RFPL4A, SLC38A6, PTPRF, ANKRD36C, EPSTI1, TUBAL3, VPS26B, MEFV, CCDC181, CD8A, RADX, GYS1,
AMIGO2, NDST3, ACTRT3, MICU3, CHST2, RASSF4, THEMIS, RASL10A, ARHGEF25, NPEPL1, PGC, PALM2AKAP2, TIRAP, SYPL1, CDKN2B, ACTR1A, TAC3, ANKRD22, LOXL1, PCYT1B, MAVS, IL32, FAM124B, LPXN, LRIT2,
MGMT, FIGNL2, SHFL, TMEM150B, ARHGEF26, FBLN5, ERAP1, CLDN7, ITGA3, MBD5, CDO1, TRPC1, MIF4GD, AJAP1, MACROH2A2, C6orf132, NIBAN2, TCF7, ANKRD36, TSHR, TMEM271, CPA4, CHD6, TAC4, ID1,
RAD51B, ADAM33, BCL2A1, CD7, LRFN1, ABT1, ICAM3, TOX, CD3D, WNT1, ANXA3, CLDND2, LRRC63, RHOH, AKR1C1, GRAMD2B, P2RX5, BEX5, TMEM71, SUPT3H, TRPT1, JUN, JUND, DYNAP, CD28,
TRAF3IP3, CRISPLD1, P2RY10, SLIT3, RAET1E, CD1E, ROPN1B, ARHGAP9, B4GALNT1, MAPRE1, CD3E, SHTN1, PCDHB8, STIM1, ZNF831, PBXIP1, GCNT4, PODN, PDXP, KCNMB3, STAT5B, TNFSF14, SH2D1A, BEX4, CLSTN3,
FUCA2, IL23A, MFHAS1, ECT2, SMC1A, NECTIN3, ANO9, NINJ2, PCNA, KCNK6, SLC6A16, TMEM164, RNF150, SQOR, CCNA1, CCM2, SYDE2, CPLX1, TENT5A, ITGAL, P3H3, TTLL10, CD37, PLCG1, GAL3ST4,
GPR174, NCAPG, SCN7A, SEMA4F, FYB1, REXO2, RAB44, SEPTIN6, SLC9A5, NKX2-5, ARL4A, CD44, ZC3HAV1, TDRP, PNMA6A, ADAMTS15, BEX3, INA, UBASH3A, LNPEP, C21orf58, HSPA1A, DGKQ, ZNF80, ASCL2,
OGN, TMEM216, TDRD9, VAT1, KIF7, CNN1, ARG2, STYK1, FEN1, NMNAT3, FSTL1, ZBTB1, RIPK4, SYNJ2BP-COX16, ST8SIA6, SLC22A15, FGF17, S100A10, RNF138, GAS2L1, FHL2, SERGEF, LAMP3, SPON2, KCNH8,
KCNC4, CXCR5, DBR1, CTDP1, MIMS2, SPTBN1, MTM1, IGF2R, BCKDHB, LIN28B, DQX1, IL4, CXCL3, PTPN22, UNC5C, RIMS2, HPRT1, PABPC4L, FASN, PNMA2, KRT72, NMT2, SLC16A3, SLC61A1, NCAPD3,
PVR, CDH23, ITGA1, ZDHHC23, TRPV6, SLCO4A1, KATNAL1, CDC42SE2, RUNX3, CRACDL, GNG4, TRPM5, SKIC2, SCN3A, CXorf49B, ING3, FASTKD5, RETN, ERAP2, ABCB8, SUV39H1, CDC42BPA, PTP4A2, VAMP3, CYBRD1,
ATG9B, AQP3, GSTM3, CYFIP2, GIMAP7, PGK1, STAT2, KCNK5, GGT7, C14orf39, KRT73, GATA3, FMN1, TTC38, KCTD19, TFPI, DENND2D, PEDS1, EID3, ELOVL3, KRT77, MAP3K21, ARHGEF7, UBA7, DTX3,
TNS4, VPS13A, PTPN2, CDCA3, DOCK9, ENTPD7, CHRM3, CCDC116, CENPW, HELZ2, BNIP3L, RBCK1, EPHB6, ZNRF1, EPCAM, UNC13D, KIZ, C11orf21, RAB32, EEPD1, HAS3, SCRN1, RAB33A, AIF1L, PNPLA6,
CEP128, USP20, GJC2, AACS, ZNF438, DPM3, ACAP1, SH3GL3, CAPN5, RIMKLA, NAT8, SLC35E4, NPNT, DOCK5, YBX2, MAGED2, LIPN, PHETA2, PVRIG, LY6H, SLC18A2, MMP23B, TRPV2, WASHC3, ZNF799,
TBCK, COL18A1, EPHA1, PANX3, NGF, NCAPD2, PNMA8A, SYCP2, ACSF3, TEX13D, CLEC4D, SARM1, MISP3, OAS3, QSOX2, TNFSF8, TSPAN2, CD8B, CCL28, CYP3A5, TZMP1, PRR33, SIRPG, CYP2S1, LRRTM1,
ZNF683, ASB9, LCT, POLR3GL, DNAJC9, LOC102724971, VAMP5, MYOT, DIXDC1, SCN8A, SMIM33, CXCL1, RASA4B, S1PR1, CXCL6, P4HA1, MTX3, APLN, PLAAT2, NPHP3, MYO1G, BBS5, F8A2, PLAC8

Study: GSE174498, GSE174500
